Gene list: BRD-K76694128_DCC-2036_HA1E_24_h_3.33_um
Species: Homo sapiens
Database: Harmonizome dataset LINCS L1000 CMAP Signatures of Differentially Expressed Genes for Small Molecules
Set type: small molecule perturbation
Association: gene-small molecule associations by differential expression of gene following small molecule perturbation
Measurement: gene expression by L1000 assay

Increased expression (26):
ANOS1 BEX3 CDH11 COL10A1 COL11A1 CTSK CXCL5 DMTF1 DRAM1 ESR1 FGFR3 GADD45B GUSBP3 H2BC5 H2BC8 LIMCH1 MYOF P4HTM PIR PLPP2 PMP22 SFRP4 STAT1 SULF1 TM4SF1
ZNF586

Decreased expression (42):
1060P11.3, ALDH1A1, ALDH1A3, BZW2, CD14, CHERP, CORO1A, CYP27B1, DDC, FGFBP1, FZD7, G0S2, GAGE3, GPX3, GRB10, HMOX1, IER3, KRT23, KRT6A, LCN2, LTF, LYZ, MAGEA3, MELK, MICAL2,
MMP9, NDRG1, NRN1, PMAIP1, PTGS1, REG1A, RUNX3, SERPINA1, SERPINB2, SERPINE1, SMTN, TBC1D4, TENT4A, TNC, TNS1, TUBB2A, UAP1
